# LJP005 HS578T 3H-mitoxantrone-0.37

Organism: Homo sapiens
Source: Enrichr library LINCS L1000 Chem Pert
Set type: genes differentially expressed after treatment with a drug or compound
Resource: https://clue.io/

Up-regulated or higher (49):
CCR7 COL11A1 CDKN1A FOSB TNFAIP3 AQP3 APLP2 CXCL8 KCNMA1 SPON1 KAZN TGFBR3 ASS1 SEMA3C JAG1 TMT1A C7 CX3CR1 BCHE DLK1 C3 ADAM28 SMARCA2 KIF5C MAOB
EIF5A KLF4 CCL2 DNAJA3 AKAP12 MAPK13 IGFBP2 STAR RASGRP1 KRT19 TCFL5 PEG3 TNFSF10 PDGFRA IL7R IKBKE SUSD4 CLDN10 KRAS MTSS1 DCLK1 S100A8 PLAC8 CST3

Down-regulated or lower (36):
ECM1, EIF1AY, MME, GYG2, IVNS1ABP, ANXA3, KDM5D, ITGA6, ACAA2, GPM6B, CDC42, PFKFB3, FOSL1, COQ8A, CD24, CBLB, STEAP1, EPAS1, RAPGEF2, DDIT4, ARPP19, CREB1, TFF1, XBP1, CHN1,
NR3C1, PLPP3, HSPA6, AREG, FADS1, ARL4C, CCNF, CDCA4, SYNM, STC2, DDX3Y
